Organism: Homo sapiens
Source: Harmonizome dataset CMAP Signatures of Differentially Expressed Genes for Small Molecules
Set type: small molecule perturbation
Association: gene-small molecule associations by differential expression of gene following small molecule perturbation
Measurement: gene expression by microarray

Increased expression (98):
- ABCB8 (ATP binding cassette subfamily B member 8)
- ADAM19 (ADAM metallopeptidase domain 19)
- AIM2 (absent in melanoma 2)
- AP1S1 (adaptor related protein complex 1 subunit sigma 1)
- APOBEC1 (apolipoprotein B mRNA editing enzyme catalytic subunit 1)
- AQP3 (aquaporin 3 (Gill blood group))
- ARID3B (AT-rich interaction domain 3B)
- ATAT1 (alpha tubulin acetyltransferase 1)
- ATP6V0A2 (ATPase H+ transporting V0 subunit a2)
- ATPAF2 (ATP synthase mitochondrial F1 complex assembly factor 2)
- C10orf95 (chromosome 10 open reading frame 95)
- C19orf73 (chromosome 19 open reading frame 73)
- CABP2 (calcium binding protein 2)
- CACNA1H (calcium voltage-gated channel subunit alpha1 H)
- CACNG1 (calcium voltage-gated channel auxiliary subunit gamma 1)
- CALML5 (calmodulin like 5)
- CASP2 (caspase 2)
- CCDC40 (coiled-coil domain 40 molecular ruler complex subunit)
- CD52 (CD52 molecule)
- CDH11 (cadherin 11)
- CDO1 (cysteine dioxygenase type 1)
- CLTA (clathrin light chain A)
- CRYBG2 (crystallin beta-gamma domain containing 2)
- CYP4F11 (cytochrome P450 family 4 subfamily F member 11)
- DEFA4 (defensin alpha 4)
- DGKQ (diacylglycerol kinase theta)
- DICER1 (dicer 1, ribonuclease III)
- DMPK (DM1 protein kinase)
- DPYS (dihydropyrimidinase)
- EGR1 (early growth response 1)
- ENOX1 (ecto-NOX disulfide-thiol exchanger 1)
- EYA3 (EYA transcriptional coactivator and phosphatase 3)
- FASLG (Fas ligand)
- FKBP1B (FKBP prolyl isomerase 1B)
- FRMD4B (FERM domain containing 4B)
- FZR1 (fizzy and cell division cycle 20 related 1)
- GM2A (ganglioside GM2 activator)
- GNA15 (G protein subunit alpha 15)
- GP2 (glycoprotein 2)
- GPR39 (G protein-coupled receptor 39)
- H2BC15 (H2B clustered histone 15)
- H3C1 (H3 clustered histone 1)
- HLF (HLF transcription factor, PAR bZIP family member)
- IL2RB (interleukin 2 receptor subunit beta)
- INPP5J (inositol polyphosphate-5-phosphatase J)
- IRF8 (interferon regulatory factor 8)
- IRS2 (insulin receptor substrate 2)
- ITIH2 (inter-alpha-trypsin inhibitor heavy chain 2)
- IZUMO4 (IZUMO family member 4)
- KLHL22 (kelch like family member 22)
- KRT19P2 (keratin 19 pseudogene 2)
- MAN1A2 (mannosidase alpha class 1A member 2)
- MAOA (monoamine oxidase A)
- MAP1A (microtubule associated protein 1A)
- MAPRE3 (microtubule associated protein RP/EB family member 3)
- MARK2 (microtubule affinity regulating kinase 2)
- NFATC1 (nuclear factor of activated T cells 1)
- NHERF2 (NHERF family PDZ scaffold protein 2)
- NLGN1 (neuroligin 1)
- OAS1 (2'-5'-oligoadenylate synthetase 1)
- OLFML2A (olfactomedin like 2A)
- OR2H2 (olfactory receptor family 2 subfamily H member 2)
- PARD6A (par-6 family cell polarity regulator alpha)
- PDE7B (phosphodiesterase 7B)
- PHLDA1 (pleckstrin homology like domain family A member 1)
- PIP5K1A (phosphatidylinositol-4-phosphate 5-kinase type 1 alpha)
- PITPNM1 (phosphatidylinositol transfer protein membrane associated 1)
- PKD1L1-AS1 (PKD1L1 antisense RNA 1)
- PPP3R1 (protein phosphatase 3 regulatory subunit B, alpha)
- PRPH2 (peripherin 2)
- RARA (retinoic acid receptor alpha)
- RGS10 (regulator of G protein signaling 10)
- RIMS3 (regulating synaptic membrane exocytosis 3)
- RPL35A (ribosomal protein L35a)
- RUNDC3A (RUN domain containing 3A)
- RUNX1 (RUNX family transcription factor 1)
- RXRB (retinoid X receptor beta)
- SBF1 (SET binding factor 1)
- SCN10A (sodium voltage-gated channel alpha subunit 10)
- SCN1B (sodium voltage-gated channel beta subunit 1)
- SERHL2 (serine hydrolase like 2)
- SFRP4 (secreted frizzled related protein 4)
- SIM2 (SIM bHLH transcription factor 2)
- SLC2A1 (solute carrier family 2 member 1)
- SLC5A5 (solute carrier family 5 member 5)
- SUZ12P1 (SUZ12 pseudogene 1)
- SYN2 (synapsin II)
- SYN3 (synapsin III)
- TBC1D8B (TBC1 domain family member 8B)
- TCHH (trichohyalin)
- TNC (tenascin C)
- TP63 (tumor protein p63)
- TRAIP (TRAF interacting protein)
- TUBB2B (tubulin beta 2B class IIb)
- UNC119 (unc-119 lipid binding chaperone)
- VN1R1 (vomeronasal 1 receptor 1)
- WNT2B (Wnt family member 2B)
- XIAP (X-linked inhibitor of apoptosis)

Decreased expression (95):
C1orf159, OR2B6, TNFSF18, LIME1, GCNT1, CCDC9, DOK1, FAN1, KLHL25, SAV1, NPM3, ZNF16, OPA3, MCOLN1, USP27X, POMT2, S100A7, ARHGEF17, MUL1, KLHL28, STRA6, ZCCHC24, ANXA2P3, RPL23AP32, NXPH4,
THOP1, FGD1, KRT13, FKBP10, FAM110B, PRELID3A, PLA2G3, TLE2, MICOS10P1, PRODH, ZNF506, USP6NL, OR7E47P, LOC390998, WDR25, ZNF492, FBRS, TMEM242, SNAPC2, GPR27, TRPV1, ERCC6, SOX12, SETD1A, C1orf35,
NOS1AP, GK3, RASSF2, HLA-J, TRIM25, USB1, GNG4, PLA2G4C, OSGIN1, C8ORF60, SLC12A6, NUDT18, RASAL1, PCDHA5, CAMK4, HNRNPA3P1, WDR62, TESK1, UBOX5, TAF15, PCDHA6, CLCN6, SENP7, SCGB2A2, MMP2,
B9D2, TUBA3D, DENND2B, SLC9A5, ADGRG2, ETV6, IGFBP6, DYRK3, IL17RA, DSCAM, COPZ2, CDK20, MAP3K6, ATP6V1G2, SERPINA5, SAYSD1, KCNK12, PLEKHO1, FLJ22184, VPS9D1

Gene list: naloxone-5243
